# GSE77108 8 V 7 SAHA HUMAN

Organism: Homo sapiens
Source: Enrichr library RummaGEO DrugPerturbations 2025
Set type: genes differentially expressed after treatment with a drug or compound
Resource: https://rummageo.com/

Up-regulated or higher (943):
AAK1, ABAT, ABCA4, ABCB1, ABCC1, ABCC3, ABCG1, ABHD4, ABLIM3, ACD, ACKR3, ACO1, ACSL1, ADA, ADAMTS1, ADAMTS15, ADAMTS4, ADARB1, ADGRA2, ADGRB2, ADGRG4, ADGRL1, ADIPOR1, ADRA1B, ADRB2,
AFF1, AHCYL1, AHNAK2, AHR, AIF1L, AJUBA, AKR1B1, ALAD, ALDH1A3, ALDH4A1, ALDH6A1, ALDOC, ALKBH5, AMOT, AMOTL1, ANGPT1, ANGPTL2, ANGPTL4, ANK3, ANKRD1, ANKRD33B, ANKRD35, ANO10, ANPEP, ANTXR1,
AOX1, APBA1, APLP1, APLP2, APP, AQP7, AQP7B, ARFGAP1, ARFGEF3, ARHGAP22, ARHGAP26, ARHGEF10, ARHGEF2, ARHGEF26, ARHGEF3, ARL4C, ARL4D, ARMC9, ARMH4, ARRB1, ARRB2, ASAP1, ASAP2, ASAP3, ASIC1,
ASPHD2, ASPNAT, ASS1, ATG101, ATOH8, ATP1A4, ATP1B3, ATP2A3, ATP2B4, ATP6V1G2, ATP7B, ATP8B1, ATP8B2, ATRNL1, AXIN2, AXL, AZIN2, B4GALT1, BACE1, BAIAP2L1, BCAS4, BCL10, BCL2L1, BCL6, BCL7A,
BEX2, BICC1, BMAL1, BMP2, BNC1, BRINP1, BRSK2, C14orf132, C17orf107, C1D, C1orf21, C1orf226, C1QL4, C1QTNF1, C8orf48, C8orf89, CA12, CABLES1, CACNA1H, CACNG7, CACNG8, CADM3, CADM4, CALCOCO1, CAMK2N1,
CAPN2, CARMIL1, CAV1, CAVIN2, CCBE1, CCDC184, CCDC69, CCN2, CCNA1, CCNB3, CD207, CD40, CD44, CD70, CD82, CD9, CDC42EP3, CDH11, CDH13, CDH2, CDK5RAP1, CDKN1C, CDKN2B, CDO1, CDYL,
CELSR2, CELSR3, CERS1, CERS6, CFAP263, CFH, CGN, CGREF1, CHIC2, CHORDC1, CHRM4, CHRNB1, CHST1, CHST11, CHST6, CILP2, CITED2, CLCN4, CLDN1, CLIC3, CLMN, CLSTN1, CLSTN3, CMTM8, CNKSR3,
CNN3, CNNM2, CNTN3, COL13A1, COL17A1, COL1A1, COL23A1, COL4A1, COL4A5, COL4A6, COL8A1, COPA, CORIN, CORO1A, CORO2A, COTL1, COXFA4L3, CPA4, CREB3L1, CREB3L2, CREB3L4, CRELD1, CRIM1, CRYL1, CS,
CSF1, CSPG5, CSRP1, CTSF, CXCL1, CXCL16, CXCL8, CXXC5, CYB5D2, CYFIP2, CYP2U1, CYRIA, CYTH3, DAB2, DACT3, DAD1, DAG1, DAW1, DCBLD2, DCDC1, DCTN1, DDIT4, DDX24, DGAT2, DGKA,
DHH, DIABLO, DIP2C, DIRAS1, DKK1, DKK3, DLC1, DLX3, DNAJB1, DNAJB5, DNASE1L1, DNER, DNM1, DOC2B, DOCK5, DOK5, DOP1B, DPF3, DPP4, DRAXIN, DRC10, DSE, DTX4, DUSP10, DUSP12,
DUSP5, DYNC2I1, EDA, EDN1, EEF1A2, EFHC1, EFNA3, EFNB1, EFNB3, EGFR, EID3, EIF2B2, ELFN2, EML6, ENDOD1, ENO2, ENTREP2, EP300, EPAS1, EPOP, EPOR, ERAP2, ERCC6, ERGIC1, ERP44,
ESM1, ESX1, ETHE1, EXOC6B, EXT1, EXT2, EXTL3, F2RL1, F3, FAHD1, FAM107A, FAM114A1, FAM117A, FAM120B, FAM131A, FAM131B, FAM167A, FBH1, FBLN2, FBN1, FBN2, FBXL16, FCHO1, FGFR2, FGFR3,
FIBP, FILIP1L, FKBP1A, FLNB, FN1, FNDC10, FPR3, FRAS1, FYCO1, FZD2, FZD5, GABARAPL1, GABRE, GABRQ, GADD45A, GALNT10, GALNT15, GALNT17, GALNT2, GAS6, GDE1, GDF11, GDF6, GFPT2, GGCX,
GIPR, GJA5, GLB1L2, GLG1, GLI1, GLI2, GLIPR2, GLRX, GLYAT, GMNN, GMPR, GNAZ, GOLM2, GORASP2, GPAT3, GPC4, GPHN, GPR176, GPR4, GPRC5A, GPRC5B, GPX3, GRB14, GRK3, GSDMB,
GSE1, GSN, GSTM4, H1-0, HBEGF, HCN2, HDAC3, HEBP1, HECW2, HEG1, HES2, HEY2, HHIP, HKDC1, HLA-DMA, HLA-DMB, HPCAL4, HPSE, HR, HRH2, HS3ST1, HS6ST2, HS6ST3, HSD11B1, HSPA5,
HYOU1, IDS, IFI30, IFT172, IFT20, IGF1R, IGF2R, IGFBP3, IGFBP5, IGSF3, IGSF9, IL17RD, IL1R1, IMPA2, INAFM2, INKA2, INPP5K, INSR, INSYN2B, IQCK, IQCN, IQGAP2, IQSEC2, IRF6, IRS1,
ITGA10, ITGA2, ITGA3, ITGA7, ITGB3, ITGB4, ITGB5, ITM2A, ITM2C, ITPR1, ITPRIP, JAG1, JAK1, JOSD1, JPT1, KALRN, KCNAB2, KCNC3, KCND1, KCNJ2, KCNJ6, KCNK13, KCNN1, KCNN3, KCNS3,
KIAA1549L, KIF20B, KIF5C, KIRREL2, KLF4, KLF9, KLHDC9, KLHL36, KLK1, KLK10, KRT19, KRT7, KRT80, KSR1, KSR2, LAMA4, LAMB1, LAMB3, LAPTM5, LAS1L, LASP1, LAYN, LDAF1, LDLR, LDLRAD2,
LDLRAD3, LFNG, LGALS3, LIPG, LLGL2, LMAN2L, LMCD1, LMLN, LMO7, LMOD1, LOX, LOXL2, LRFN1, LRP12, LRRC20, LRRC3, LRRC32, LTBP1, LTBP3, LURAP1L, LYPD1, LZTS1, MAGEH1, MAGEL2, MALSU1,
MAML2, MAML3, MAN1A1, MANBA, MAOA, MAP3K9, MAP4K5, MAP6, MAP7D3, MAPK15, MAPK8IP1, MAPKAPK2, MAPKAPK3, MAPRE3, MAPT, MARCHF3, MARCHF4, MAVS, MCAM, MEF2D, MEGF6, MELTF, MEST, METTL23, METTL27,
MGARP, MICA, MICAL2, MIDEAS, MIF4GD, MINPP1, MITF, MLF1, MMP15, MMRN2, MN1, MNX1, MOXD1, MPC2, MPRIP, MRAS, MSN, MTARC2, MXRA7, MYADM, MYCL, MYH9, MYL6, MYO1D, MYO5B,
MYOD1, MYOZ2, MYRIP, MYZAP, NALF1, NANOS1, NATD1, NBPF26, NBPF3, NCAM1, NCOR2, NDN, NDRG1, NDRG4, NEBL, NEDD4L, NEDD9, NEO1, NES, NFE2L3, NHERF1, NID1, NID2, NIPSNAP1, NKAPL,
NKD1, NKD2, NKX3-1, NLGN4X, NMT2, NOMO1, NOS1AP, NOTCH2, NOTCH3, NOVA2, NPC1, NPC2, NPR1, NPTN, NQO1, NRG1, NRP2, NRXN3, NSG1, NT5E, NUAK1, NUMB, NXPH3, NXPH4, NYAP1,
OAZ2, OCA2, ODAD3, OGDHL, OLFM1, ORMDL3, OSBPL6, OSBPL9, OXTR, P2RY2, P3H2, P4HA2, PADI2, PALLD, PALM, PALM2AKAP2, PALM3, PAPLN, PAPSS2, PARD6G, PBXIP1, PCDH1, PCDH10, PCDH12, PCID2,
PCSK7, PCYOX1L, PDE1C, PDE2A, PDE4DIP, PDGFC, PDGFRB, PDGFRL, PDLIM1, PDLIM3, PDZD7, PELI3, PGAM2, PGF, PHETA1, PHF21B, PHLDA1, PHLPP1, PIP5KL1, PITHD1, PITPNA, PITPNM3, PITRM1, PKP2, PLAAT3,
PLAT, PLAU, PLCD1, PLEK2, PLEKHA6, PLEKHA7, PLK2, PLPP4, PLPPR4, PLVAP, PM20D1, PMEPA1, PNMA2, PODXL, PODXL2, POGLUT2, PPFIBP2, PPM1G, PPM1J, PPP1R3C, PPP3CA, PPP4R4, PRCP, PRELP, PREX1,
PRG2, PRKCA, PRKCSH, PRKG2, PRR16, PRSS23, PRSS3, PSD3, PSG3, PSG4, PSG6, PSG7, PSG8, PSMD2, PSTPIP2, PTGER4, PTGFR, PTGS1, PTK2B, PTMS, PTPN1, PTPN3, PTPRA, PTPRH, PTPRU,
PTRH1, PTTG1IP, PTX3, PVR, PXDN, PXK, RAB11FIP1, RAB26, RAB33A, RAB36, RAB3B, RAB3D, RAB5B, RAB6B, RAD23B, RAI2, RARG, RASA4, RCC1, RECK, REPS2, RETSAT, REXO2, RGS10, RGS4,
RGS7, RGS9BP, RHPN2, RILPL2, RIN2, RNASE1, RNASET2, RNF121, RNF150, RNF41, ROPN1L, RPS14, RPS4X, RPS6KA2, RRAGA, RRAS2, RRP8, RSU1, RTL10, RTL5, RTN2, RTN4RL1, S1PR3, SALL2, SCD5,
SCN4A, SCN5A, SCPEP1, SDC1, SDC2, SDC3, SDC4, SEC14L2, SEL1L3, SEMA3C, SEMA3F, SEMA5A, SEPTIN4, SEPTIN5, SERP1, SERPINA1, SERPINA5, SERPINE1, SERPINE2, SFRP1, SFTPA2, SGK1, SH2B2, SH3BGRL3, SH3BP4,
SH3BP5, SH3PXD2B, SHROOM3, SHROOM4, SIRPA, SIX1, SIX2, SLC16A12, SLC16A2, SLC18A3, SLC1A1, SLC1A4, SLC22A23, SLC25A37, SLC25A42, SLC25A45, SLC29A1, SLC2A4, SLC37A4, SLC38A1, SLC44A2, SLC46A1, SLC48A1, SLC4A8, SLC6A6,
SLC6A8, SLC7A7, SLC9A7, SLIT2, SLIT3, SMAD3, SMG7, SMIM29, SNAI2, SNAPC1, SNAPIN, SND1, SNPH, SNTA1, SNX29, SNX33, SORBS1, SORT1, SOX8, SPAM1, SPARC, SPOCK1, SPRY2, SPRY4, SPTAN1,
SQOR, SRGAP2, SRGAP2B, SRGN, SRP14, SRPX, SRPX2, SRXN1, SSTR1, ST18, ST3GAL1, ST3GAL5, STARD13, STC2, STEAP3, STX3, SULF1, SUMF1, SUN1, SYBU, SYNE3, SYNGR1, SYNJ2, SYNM, SYNPO,
SYT15B, SYT9, SYTL4, TANC1, TANC2, TBC1D2B, TBC1D3I, TBC1D8, TBX20, TC2N, TCEAL6, TCF7, TCFL5, TCIM, TCN2, TCTA, TENT5B, TEX2, TFAP2A, TFPI2, TGFA, TGFB2, TGM2, THBD, THBS1,
THBS2, THSD4, TIMP2, TINAGL1, TIPARP, TIPE3, TJP2, TLX1, TM2D2, TMCO6, TMEM100, TMEM106C, TMEM107, TMEM108, TMEM127, TMEM132A, TMEM151A, TMEM156, TMEM171, TMEM236, TMEM248, TMEM25, TMEM35A, TMEM38A, TMEM61,
TMEM63C, TMEM86A, TNFAIP1, TNFAIP3, TNFRSF21, TNNI3, TNNT1, TNS1, TOX2, TPCN1, TPD52L1, TPM1, TPPP, TPST1, TPST2, TRAK1, TRAM2, TRAPPC4, TRNP1, TSC22D3, TSPAN14, TSPAN2, TSPAN33, TSPAN5, TSPAN7,
TSPAN9, TSPYL4, TTC21A, TTLL10, TUB, TUBB2B, TUFT1, TXNDC11, TXNIP, TYRO3, UBASH3B, UBE2QL1, UBL4A, UBQLN4, ULBP1, UNC13A, UNC5B, UPB1, USB1, USP17L2, VAT1L, VCAN, VCF1, VCL, VDR,
VIPR1, VLDLR, VPS37D, VSIR, WDR31, WNK4, WNT11, ZCCHC12, ZCCHC24, ZDHHC3, ZFP36L1, ZG16B, ZNF185, ZNF365, ZNF395, ZNF558, ZNFX1, ZNRF3

Down-regulated or lower (994):
NUDT1, NUP85, SUSD5, TLR1, CCAR1, RCC2, RNF212, FRAT2, MAP2K6, COPG2, INO80C, POLR2A, SMYD5, NUBP2, PRDM5, EZH2, DET1, NDUFAF1, TOMM6, ELP6, RSRP1, HJURP, AEN, CDK1, ABCA8,
RFC5, FABP5, TUBGCP3, ATAD2, FEN1, GLB1L, BDKRB2, BRD8, FDPS, HDGF, CHRAC1, DACH1, ZNF529, MUSK, XPO5, CENPU, RBM39, OSBPL10, TMEM268, DTL, GASK1B, KNL1, LACC1, AGAP9, METTL16,
AFG1L, NUDT15, GMEB1, SLC25A5, GFRA1, ZNF888, WDR62, PPIF, ZNF33A, BRD2, LIMD2, SMC4, GPR173, MTHFD1L, TUBA1B, YBX1, DHDDS, DIMT1, YRDC, C8orf58, SERPINH1, NSUN4, CDCA5, ZIC1, TAL1,
APOD, EDRF1, SLC25A13, GYPE, TERF2IP, SLC16A4, PICK1, SNRNP25, EIF4E2, DNAJA4, SUV39H1, NEIL2, RBBP4, DHFR, GRIK5, CASP4, MCRS1, HOXA5, NSD2, ITPA, RASGRP3, GIMAP6, PTPRA, MRPL41, PBDC1,
HAUS1, CENPW, NRP1, ZNF846, BRD9, CBLN2, L3MBTL2, TOP2A, GBP4, ACSS1, XRCC2, SRSF2, EMCN, DHX34, MKI67, TMEM101, DDX39B, AKR1C1, KIF20A, SLC35G6, NCOA5, CHD8, DEMA1, TESPA1, BFSP1,
TGFBR1, NCAPH, MYD88, FUCA2, SULT1C4, CRPPA, EMILIN1, CYYR1, CRACR2A, CASC3, SKA3, CENPF, POF1B, ZNF626, COIL, ARHGAP19, ZNF334, BRIP1, USP24, ZNF254, NELFCD, NSF, RPP38, PARP15, PHF11,
IDH3B, SNRPG, BPNT1, NDUFA9, H2AZ1, RBM4B, SEH1L, LRR1, TEAD2, TMEM98, NFKB1, TMEM237, LMNB1, ZNF415, CDC20, CIP2A, CHAMP1, NDUFS2, DEPDC1, SERTAD1, SAYSD1, TRIM5, CHST10, HMGB2, POLH,
DYNC1LI1, INO80, SEPHS1, H3C7, PREX2, MAD2L1, RPL7L1, PRR11, ULK2, TAF9B, PRDX3, AURKA, RAPGEF4, CLEC14A, COPZ1, H3-3B, SNRNP27, USP22, UBIAD1, CUL1, DOCK10, TAF9, UQCC1, USP18, CCDC80,
SSRP1, MANSC1, KDM3B, EPC2, CHD3, ULK3, TAF11, MYO15B, CSE1L, ODAD2, NDUFA6, TRMU, KEAP1, TSTD2, NEK2, PHF19, GNA14, KLHL3, KIF4A, CENPL, VEPH1, UBE2Z, BIRC5, SLC35G2, SGPL1,
RDH11, DDX5, ZNF518A, NIPAL2, CYTL1, DRAM1, SP140L, VPS33A, MAFF, ZNF738, ZWINT, POLE4, CCL2, NEK11, HOXA7, PUS7, KLHL27, EPB41L3, TIMM17B, NRN1, GABPB1, ANXA3, FAIM, KPNA2, KIF22,
PIMREG, SRSF3, HLA-DRB1, TMEM217, CTPS2, ATP6V1G3, MED17, N4BP2, NDUFB2, PLK4, HELB, TOE1, ST20-MTHFS, RAI1, ZNF618, ZNF92, ATIC, IAH1, UBXN2A, ENOSF1, ATXN10, RBM8A, CNRIP1, METAP1D, HLA-DRB3,
PTTG1, CCT5, PHACTR1, PPT1, SLC19A1, DNAAF9, PRDM10, BMP5, PCCB, PGRMC1, HAPLN1, SLC61A1, ADA2, CDC45, MEMO1, KDM5D, EPC1, XG, RFC2, CDKN2C, SOAT2, ARSD, UBTF, SDCBP2, KIAA1958,
RNPEP, ANAPC15, EIF4G2, RAB3C, PTPN6, ASPM, BCL2L12, DDIAS, UTY, WSB2, LTAP1, CCNB2, SMARCB1, RACGAP1, NREP, MCM3, NCOR1, TLR3, PAIP1, GTPBP8, NOMO3, GLUL, RIPK1, TRPV2, PRDM11,
INTS10, MCCC2, AP5S1, DTNBP1, SHCBP1, PRTFDC1, KCTD2, CENPE, CDH26, HMBOX1, ABCB7, MPDU1, DARS2, SPATA22, PPCS, ADPRH, C1QBP, HMGN2, BUD13, NLRC5, COL3A1, SPATA18, PRC1, CMC2, TMEM18,
ASF1B, AVEN, XIAP, CDC25C, DDX11, RFTN2, ZNF714, ZGRF1, ARHGAP31, TSC1, ZFY, TM4SF18, SF3B3, NASP, EGFLAM, SMAD1, POLDIP3, RBL1, BORCS7, DNMT3A, RAD51, HINT1, ROBO1, MLLT11, LYRM2,
VAMP8, CCNA2, SAFB, EIF1AY, APOB, SMIM10L1, TACSTD2, GSTZ1, MRPL9, CTHRC1, PDCL3, NDC80, SLC38A5, POLE3, NNMT, BNIP1, TPX2, SLC2A3, NMI, RBM19, YARS2, DMTF1, QNG1, POLR3D, TRAPPC13,
CENPN, TRNAU1AP, ALMS1, UHRF1, PABPC5, NOD1, RBM5, NUSAP1, NIPSNAP2, CUL7, SPC25, SRSF6, DNA2, CPT2, LENG1, NCAPD3, DNMT3B, INPP5D, SLC35D2, BUB1B, SEMA3A, DCPS, METTL3, OIP5, BTG3,
SMG5, CBX8, TTK, AMACR, AURKB, CFI, USP5, BTN3A3, ALG1, METTL1, EMILIN2, NUF2, TXNDC15, FBXO4, UBXN8, SRD5A3, MGST1, PARP4, WIPF1, BTN2A1, SLC25A15, GOLM1, KIF2C, WASHC2C, VPS35L,
SRSF7, TACR1, TFCP2, SLC29A3, RFC3, NCAPG, ORC6, MYO5C, TACC3, BRCA2, ZBTB3, KIFC1, NEK4, FAR2, PSMC3, DNAJC27, PPP2R3C, SLC35B1, CLPB, NPIPA2, EIF1, CRYBG1, MLIP, FNBP4, MLKL,
TOR1A, KIF15, ZFYVE26, SLTM, DYNC2LI1, CENPA, PARPBP, ESPL1, ERMAP, ARID1B, HTR1B, USP9Y, APOC1, KPNB1, ADAMTS18, RNASEL, MEPCE, CENPO, BRPF3, COX19, LY6G5C, ZBED3, TSPAN12, ZNF521, TCERG1,
MYBL2, CD69, PRXL2C, PRPF38A, DUSP12, AKR1C2, SCCPDH, HNMT, DYSF, ITFG2, VPS52, ZNF678, MRPL15, CCDC149, C6orf141, DMAC2, PABPN1, ABCA6, ZC3HC1, EMG1, ARMCX1, RRM2, PHGDH, PROS1, GNPDA1,
FBXO5, FAAP24, PIF1, KBTBD4, HMMR, TYMS, CREM, NMNAT1, CLSPN, FUS, ATL1, PARP11, KIF23, PGAM5, INSIG1, PLCXD1, PSMB2, PARP2, DPP3, TUBGCP4, VRK1, HFE, TG, GIMAP2, ECT2,
PKP4, AK8, ALDH1A1, PHYH, STAT6, SNRPA1, NUP88, CLEC1A, EIF4A1, SEC14L3, PEF1, TDRD9, CDC25A, CD109, FBXO6, MCM5, ALG9, SPC24, CASP8, TMED1, RASGRF2, DMTN, KIF18B, SACK1D, SIAH1,
MTHFD1, TIRAP, NSMAF, KAT6B, RPP40, DCTD, SMIM7, CEP55, FANCI, CHAC2, XBP1, SPRYD4, RCC1L, RUFY1, BBS4, SFXN1, RAN, MPPE1, KLRG1, ASXL1, HNRNPH1, CTPS1, GTF3C6, MTHFD2L, NCAPG2,
SKA1, ZNF532, FBXW4, TMEM192, WDR33, HEXIM1, ZNF43, MCM10, CTSC, NUP107, PCNA, CDCA8, RELN, CCNB1, PSMC5, COLEC11, TNFSF4, ZSWIM3, CEP15, SMC1A, SMYD2, CCNF, ZFP1, PHTF1, VRK2,
AFMID, ZSCAN9, ECHDC2, ATF5, KDM2B, TGFB3, PTPN9, CYTH2, VMA12, TRIP13, IFI16, LOC100288966, MEAF6, ZBTB2, EXOSC10, SUSD1, MCM4, CNTLN, SPATS2L, BMX, LARS2, DEPDC1B, OR1E1, DERA, NSD1,
ZDHHC4, CKS2, AIMP2, ALPK3, PHF8, EIF2B5, TADA2A, NRDE2, APOL1, ZIC4, DUSP3, RBMX, ZNF761, LRRC70, CDKN1B, RPRD2, BRCA1, ANKRD44, PBLD, ZNF430, PITRM1, MCM9, LRRC41, MIS18BP1, KNTC1,
DOCK1, PNMA1, ZNF784, MASTL, RBM6, CAB39L, CCDC152, SPSB1, SPATA31H1, FANCD2, CPNE8, SMIM19, GYG1, CDK5R1, POLK, WARS2, GTF3A, WEE1, ABCA9, TMEM209, MTO1, CDK2AP1, HNRNPC, TUBB, PTPN2,
TMEM138, CSRNP2, MELK, UFC1, POLR2C, PCDHA10, GTF3C2, XRCC6, KDM4A, MCM8, EIF5, SVBP, KMT5B, PLK1, SMG8, MAB21L2, FYCO1, RBM43, SAMD9L, LRMDA, ANAPC7, GTF2I, CC2D2A, DLGAP5, RPS4Y1,
ZNF407, DNAJC7, TSPAN18, GNE, KNSTRN, GPR146, BLOC1S2, MRPS7, TRMT2B, MRS2, TTLL4, ANP32B, CEP89, PNISR, ALG8, RCBTB2, STMN1, MRTO4, CASP7, SIM1, FOXM1, CDC6, UBE2D4, OPA3, EPHA4,
TMEM62, SMCR8, MTMR2, KIAA0040, SLC25A21, HSD3B7, ZNF367, PPIE, POGLUT3, SRSF4, OR2A7, ZNF708, KPTN, SLBP, PMEPA1, ADGRF5, FMC1-LUC7L2, CKS1B, FIRRM, TMEM254, APOBEC3C, MMP10, UBE2C, TRMT10A, SETDB1,
DKC1, MIX23, TROAP, SAE1, NBPF12, IQGAP3, ADI1, PMF1-BGLAP, TRMO, TYW3, CENPQ, CNTNAP3, BNC2, KIF11, TMPRSS4, CCDC122, CHST15, PHF14, PIAS3, TNFRSF10A, PCDHGB5, DHRS9, CKAP2L, CCL28, CISD2,
GTF3C3, PRDM15, WDR6, MRPL58, DNAJC18, HNRNPAB, TTC31, RANBP1, EXOG, KCTD7, ARPC5L, GRAPL, FBXO7, TAF5, NHEJ1, PRMT2, COX10, PIGU, TSG101, SETD9, MTCH2, CHURC1-FNTB, DAZAP2, KRABD2, LUC7L,
SFXN5, IHO1, RAD51AP1, APOL6, CDCA7, KYAT3, TP53, TIPIN, SERPINB8, LONRF1, CRADD, ZNF423, RUNX1T1, MSANTD3, STAP2, NME6, VCP, RGPD6, ZNF107, PHF2, AGO4, DRC11, ZNF28, MTHFD2, GTSE1,
GDF3, H2AC6, CWC22, RABEP2, MRPL48, C1orf54, CENPH, ANLN, APOL2, HNRNPM, PCLAF, UTP20, LRRC17, ARHGEF39, TMX2, LXN, HMGN1, RBM23, PBX3, CNTRL, LEPROT, PPIA, ZCCHC3, SRRM1, NIPSNAP3A,
CCDC71L, LRRC57, CZIB, SNRNP40, CTSK, PHETA2, SLC5A6, HAUS8, ABCC5, RHNO1, TUBA1C, MGP, GIMAP8, RPL39L, SECISBP2, ZNF675, PSMB8, CASP6, THADA, IRAG2, NFKBID, CCDC59, MED6, BCL6B, CCZ1B,
ZNF713, PIK3CG, JAK3, DCBLD1, GIMAP7, USP11, AKAP8, RPL9, DDX3Y, RABIF, PSPC1, PCBP2, GSTM1, KLHL18, COL21A1, ICA1, DUSP16, BHMT2, ALG14, POU6F1, DNAJC9, ACKR4, EXO1, CERS2, ZFHX4,
DCAF12L1, TTC38, GPATCH3, SCML2, JPT2, ITPKB, KAT5, AMPD3, PCNT, MCM7, NBPF11, SPAG7, HEATR3, SLC36A4, PCBD2, MMP1, ARMH3, COPS3, VGLL4, NRBP1, PAX9, PDCD2, DRC8, CHST3, PARP14,
PLPP5, GINS2, CDCA2, TIMELESS, SFSWAP, PARVA, SMARCC1, PTCHD4, TUBGCP5, HNRNPF, HOXB3, RBM3, MTA3, FBXL13, ZNF253, KDM2A, KIF24, IL15, SLC20A2, HMGN5, CDKN3, MSL1, ZNF689, BCL2L13, LANCL2,
SMARCA1, TRIM22, CASP1, C3AR1, CHFR, HIRIP3, CARD6, ACOT1, SPAG5, ZNF33B, TP53I3, TK1, BUB1, KMT5A, ARHGAP27, STIL, APIP, STRN3, CRLS1

Study: GSE77108
